Gene set: AE-54-BN96_0.01uM
Species: Homo sapiens
Database: Harmonizome dataset NIBR DRUG-seq U2OS MoA Box Gene Expression Profiles
Description: Dose=0.01uM, 8-Ethyl-2-(methylthio)pyrido[2,3-d]pyrimidin-7(8H)-one, CDK Inhibitors targeting CCND2, CCND3 (Novartis, 10560946)
Link: https://pubchem.ncbi.nlm.nih.gov/compound/10560946
Set type: drug perturbation
Association: gene-drug perturbation associations by differential expression of gene following drug perturbation
Measurement: gene expression by RNA-seq

Increased expression (96):
RPS14, ATOX1, RPS15, RPL18, FES, COX6B1, UBC, COX8A, VPS28, ELOB, NDUFA9, ROMO1, C19orf33, RPS27, RPL38, SCAND1, LGALS1, RPL18A, RPL35A, RPS5, RPLP2, ZNHIT1, RPS19, POLR2E, PHPT1,
RPS21, COX5B, RPL35, TMSB10, MZT2A, MZT2B, PRDX5, NAA38, RPL36, RPL37A, RPS29, UBL5, S100A9, TIMM17B, C12orf57, SSR4, RPS9, SNRPB, NDUFB7, RPS10, NDUFA11, UQCR11, ATP5F1E, TSPO, FAU,
HSD17B10, RSL24D1, MRPL52, CISD3, MRPL54, RPL41, MVP, S100A2, IMPDH2, KRT17, UQCC3, TIMP1, MICOS13, PSMB6, RPS3, IFI27L2, METRN, C19orf81, EIF5AL1, BLVRB, S100A6, UQCR10, EDF1, CENPX, SELENOW,
SNRPD2, ASL, RPL37, NDUFB9, UBB, NHP2, MRPL14, OST4, RPS15A, SSNA1, PSMC3, TBCB, RPL31, RPL8, LAGE3, GSTP1, FRG2, ZNRD2, MT1E, PYCR1, NDUFA2

Decreased expression (10):
PFDN1, CALM1, CYB5A, CCNO, KIF20B, ZNF740, COX18, GNB1, RRM2, ILF3
